# GTF2I KO MOUSE GSE48790 CREEDSID GENE 1451 DOWN

Organism: Mus musculus (genes given as human orthologs)
Source: ChEA3 benchmark signatures
Content: genes that go down after a single transcription factor is knocked out, knocked down or overexpressed (GEO study)

Genes (259):
NUAK2, SHROOM4, GJA4, EGR1, CCN2, AASS, FXYD1, IL15RA, RTL3, KRT18, TSPAN2, GBP2, PLAGL1, NPPB, RGCC, MFAP4, SEMA4F, CCDC80, TGFB1I1, MIR22HG, RCAN1, ZSWIM6, NMI, SNAI3, ERRFI1,
MUSTN1, LRRC15, LOX, S100G, CNN1, SERPINE1, IL6, ADAM12, COL12A1, IRAG1, GVINP1, DNAJB4, VEGFA, FOLR1, BACH2, IFIH1, PLCXD2, APOM, ADAMTSL3, P4HA3, DUSP5, EREG, OASL, CNN2, PTGS2,
PHLDB2, EGFL6, SRGN, CYP26A1, NEDD9, CTHRC1, HPRT1, VCL, EPHA3, RET, ASPN, PAPPA, TBXT, NEXN, PITX2, PLAC8, RSAD2, CCN1, LMOD1, SLCO4A1, FOXC2, SORBS1, PLEKHG2, ADAMTS6, CCL5,
CSRNP1, GPAT3, ZDBF2, COL1A2, PDLIM5, TGFB2, COL14A1, PRKAB2, CDC42EP3, COX7B2, PLAUR, AMOTL2, FERMT2, MX1, MAGEA8, ASB5, F3, ADM, TEX12, CXCL14, SOX17, ADAMTS5, DPPA3, FLNB, PLSCR2,
FHL2, IL1RN, PDLIM4, GPR176, TPM1, ZIC1, THBS1, SFRP4, VASN, ADAM19, TRIM47, HSPA1B, HMCN1, MAFF, FHL1, CSPG4, CD200, MGLL, CRIM1, SNHG3, PPBP, GADD45B, NTS, ANKRD1, MYOM1,
RASAL2, NES, UNC5C, IL11, LIMS2, ISG20, SYDE2, ACTG2, DNMT3L, TNC, CUBN, MAGEA6, FOS, SPHK1, ISG15, AVPR1A, TNFRSF11B, INHBA, NIPAL1, TAF7L, RASSF6, CXCL12, MAGEA5P, CCN4, CAVIN4,
NTF3, SRF, ACTA1, BPGM, SLC25A31, COL8A2, RGS4, FSTL3, NR4A1, PRSS23, CAVIN3, EGR2, SMTNL1, PRSS35, PLP1, CSRP1, LURAP1L, HBEGF, LOXL2, XIST, FMOD, NEFM, IFI27, EHBP1L1, PTH1R,
NPAS4, GADD45G, ARSI, STBD1, COL11A1, PRKD1, MFRP, MYLK, COL5A2, KCTD11, MYL9, ACTA2, RICTOR, CCDC68, PTX3, NREP, TAGLN, HAS2, COL1A1, FST, CXCL9, RND1, ASPA, MARVELD2, LPL,
FBN2, DDX60, ITGA5, TNMD, BMPR1B, FAT4, IFIT3, FOXC1, SRPX, COQ10B, ABI3BP, SAMD4A, RSPO2, CDKN3, CLCF1, NUAK1, TNFRSF12A, PKDCC, EPYC, EGR3, BAZ1A, RHOJ, NOCT, TGFB3, TDRKH,
LAMA1, IRF7, LIF, FOXS1, SLC1A6, FAM20A, EEF1AKMT2, SBSPON, FILIP1L, USP18, TTC9, MYO7A, EDN1, TEX11, GBP3, CRLF1, FRMD6, PHLDA1, VGLL3, CXCL10, PDGFRL, GJB2, PTCHD4, CHSY3, MSC,
ERCC6, FGFBP1, MFAP5, OGN, AGTR1, AOC3, ATP8B1, FGL2, LTBP2
